DDX11
Homo sapiens, CM4AI KOLF21J CRISPRi Gene Perturbation Atlas, Harmonizome

Up-regulated genes (242):
ABCC2, ABHD8, ABR, ACAD9, ACSS1, ACTL8, ALDH3B2, ALOXE3, AMZ1, ANGPTL5, ANKRD1, APOL3, ARR3, ART4, ASGR2, ASIC4, ATG16L2, ATOH7, ATOH8, ATP13A1, AVPR2, AWAT1, BTK, C10orf90, C11orf16,
C11orf96, C17orf75, C1QL2, C3orf22, C4BPA, C4orf17, C6orf141, C9, CCDC17, CCDC27, CCL27, CCNT2, CD52, CEP295NL, CLEC7A, CNTFR, COL7A1, CSNK2A2IP, CTAGE9, CTNNA1, DCAF12L2, DGAT2, DIO1, DMP1, DNAJC1,
DNAJC19, DND1, DNM3, ECM1, EDN2, EFCAB9, ENO3, EPHA10, ETNK2, FABP12, FAM9B, FCER1G, FGL1, FLACC1, FOXP3, GABRA1, GAD2, GALR3, GDPD3, GJA10, GLT6D1, GLYATL1B, GPR149, GPR22, GRHL3,
GSTT2, GSTT4, GUCY2D, HBA1, HEATR5B, HLF, HOATZ, HPGD, HSPBAP1, IARS1, IBSP, IGFL4, INO80C, INSM1, ISLR, ITGBL1, IVD, KATNB1, KDM7A, KIF19, KLK12, KLRK1, KRT7, KRT80, LAMP5,
LONRF1, LOX, LRRC8E, LRRIQ1, LRRK2, LY6S, LYZL1, MAB21L3, MANSC4, MAP3K7CL, MAPK8IP2, MAS1, MCHR2, MEI1, MEIS2, MEP1B, MESP2, MFAP5, MKRN3, MLIP, MMP20, MRAP, MRPS6, MTMR11, MTMR6,
MTMR9, MUSK, MYH6, MYL10, MYZAP, NANOS3, NIPAL4, NOTO, NPIPA3, NR4A1, NR5A1, NUTM2B, OIT3, OPTC, OR10A2, OR2T8, OTOF, P3H1, PAX8, PCDHGA8, PCGF1, PECAM1, PF4V1, PHB2, PIM1,
PKNOX1, PKP2, PLAAT4, PNCK, PNLIPRP1, PNMA5, POLR2J2, POTEI, PRSS51, PSCA, PSMA8, RAB11FIP1, RAMACL, RASAL2, RBM15B, RECQL4, REEP6, RLN1, RNASE1, RNASE12, ROBO4, RORC, RSAD2, RSPH10B2, RSPH14,
RTF2, SAA4, SCART1, SCEL, SETD1A, SFR1, SH3BGR, SKA2, SKOR1, SLC22A11, SLC22A14, SLC25A52, SLC26A9, SLC32A1, SLC35G5, SLC36A2, SLC36A3, SLC38A3, SLC3A1, SLC6A5, SLC6A7, SNX14, SNX19, SP100, SPINK9,
SPRR2F, SRD5A2, SREK1IP1, SRMS, STEAP1B, STRC, SYCP1, SYT6, TAF6, TEKTL1, TEX101, TEX11, TFAM, TMEM184A, TMEM45B, TNFRSF13B, TNFRSF9, TREX2, TRMT2B, TSPAN1, TSPAN19, TSSK6, TTI1, TTPA, UBQLNL,
UBXN10, USP37, VCX2, VTCN1, WT1, WWTR1, XKRX, XXYLT1, YIPF7, ZBTB20, ZNF362, ZNF43, ZNF679, ZNF714, ZNF768, ZNF843, ZP1
